Organism: Homo sapiens
Source: Harmonizome dataset Carcinogenome Chemical Perturbation Carcinogenicity Signatures
Set type: small molecule perturbation
Association: gene-small molecule perturbation associations by differential expression of gene following small molecule perturbation
Measurement: gene expression by L1000 assay

Increased expression (19):
KDM5D, ACLY, EIF1AY, ZMIZ1, TBX2, USP9Y, TIAM1, DDX3Y, HBA1, ACAA1, ZFY, PPP1R13B, UTY, FGF20, PPARGC1A, MACROD1, LSR, CADM1, GPD1L

Decreased expression (41):
CRK, KIF20A, ITGAE, BASP1, ATF5, HMG20B, KRT14, CREB1, MAP4K4, LOC124905557, ALDOC, PUDP, TLE1, UBA1, MSN, USP9X, SMC1A, ZNF430, KDM6A, P2RX5, TUBGCP4, TMEM260, RPS5, FAIM, NCBP3,
MAP3K2, DCTN4, CYP20A1, SEC24A, TAF1, IPO13, DENND4C, TXNRD1, SLC41A3, PHACTR4, CASP3, RPL26L1, RPL11, UQCRH, ATP5F1E, ATP13A1

Gene set: CRCGN016_MCF10A.WT.HP_24H:B20
2-methoxy-3-aminodibenzofuran 33.43 um perturbation at 24 h in MCF10A.WT.HP (Carcinogenome)
